Huntington's disease DOID-12858 human GSE1751 sample 795
Homo sapiens, Enrichr library Disease Perturbations from GEO

Study: GSE1751
Set type: genes differentially expressed in disease samples or models against controls
Resource: http://www.ncbi.nlm.nih.gov/geo/

Up-regulated or higher (387):
ABHD3, ABI1, ACSL1, ACTR2, ACTR3, ADAM10, ADCY7, ADD3, ADM, ALOX5AP, ANXA1, ANXA2, ANXA5, ANXA7, AP3S1, APOBEC3A, AQP9, ARGLU1, ARL6IP5, ARPC5, ASAH1, ATP11B, B2M, BAZ1A, BCL6,
BIRC2, BNIP3L, BTG1, BZW1, C6orf62, CAB39, CALM2, CAPN2, CAPZA1, CAPZA2, CASP1, CAT, CCNG1, CD164, CD302, CD46, CD48, CD52, CD53, CD55, CD63, CDC42SE1, CDC50A, CDKN1B, CEACAM8,
CHCHD2, CLC, CLEC7A, CLIC1, CMPK1, CNBP, COPB1, CORO1C, COX7A2, CPVL, CREG1, CRLF3, CSF2RB, CTBS, CTSC, CTSS, CX3CR1, CXCR4, CYB5R4, CYCS, CYTIP, DAZAP2, DCP2, DDX17, DDX3X,
DDX5, DEFA3, DEK, DHX15, DNAJA1, DPYD, DUSP1, DUSP6, DYNLT1, EEF1A1, EEF1A1P9, EIF1B, EIF3E, EIF4A2, EIF4G2, ELF1, EVI2A, EVI2B, FAM120A, FAM8A1, FAU, FBXL5, FBXO7, FBXO9, FCGR2A,
FCGR2C, FCGR3A, FCGR3B, FCN1, FGL2, FMR1, FPR2, FTH1, FYB1, GABARAPL2, GAPDH, GBP2, GCA, GCC2, GCH1, GDI2, GIMAP4, GLIPR1, GLRX, GLRX5, GNG10, GOLGA7, GOLGA8H, GPR65, GPX4,
GTF3A, GZMB, H2AC19, H2AC6, H3-3B, H3P6, HADHB, HBG2, HCAR3, HECA, HEXB, HIF1A, HLA-A, HLA-DRA, HLA-F, HMGN2, HMGN4, HNRNPA1, HNRNPA1P10, HSD17B11, HSPA8, IFI16, IFIT1, IFNGR1, IFNGR2,
IFRD1, IL18RAP, IQGAP1, IQGAP2, IRAG2, ITK, ITM2B, JCHAIN, JMJD1C, KAT2B, KCNJ15, KCNJ2, KCTD12, KHDC4, KIAA0232, KIAA0894, KLRF1, LAMP2, LAPTM4A, LBR, LCP1, LDHA, LGALS1, LGALS3, LITAF,
LMBRD1, LPAR6, LPGAT1, LRRFIP1, LTA4H, LTF, LUC7L3, LYN, LYZ, MAP1LC3B, MARCHF7, MAT2B, MATR3, MBNL1, MCL1, MEGF9, METTL9, MFSD1, MIR21, MNDA, MORF4L1, MORF4L2, MS4A6A, MSL1, MYL12A,
MYL6, MYOM2, NAMPT, NARS1, NBPF10, NBPF14, NBPF15, NCF2, NCOA4, NEK7, NFE2L2, NIBAN1, NMI, NPL, NPTN, OGT, OSBPL8, P2RY14, PABPC1, PCNP, PDCD10, PDCD6IP, PELI1, PGK1, PHIP,
PIKFYVE, PITPNB, PLBD1, PLXNC1, PNISR, PNRC2, PPBP, PPP1CC, PPT1, PRKACB, PRKAR1A, PRKAR2B, PSMA6, PTEN, PTGES3, PTPRC, PTPRE, PUM2, RAB1A, RAB27A, RAB5IF, RALB, RAP1A, RAP1B, RASSF2,
RBM39, RBM47, RCBTB2, RESF1, RGS2, RHOA, RIOK3, RLIM, RNF11, RNF13, RNF130, ROCK1, RPL11, RPL13, RPL13A, RPL13AP6, RPL15, RPL17, RPL18AP3, RPL23A, RPL27, RPL27A, RPL3, RPL30, RPL31,
RPL36AL, RPL37A, RPL39, RPL4, RPL41, RPL5, RPL6, RPL7, RPL7A, RPL8, RPL9, RPLP0, RPLP0P6, RPS11, RPS14, RPS15A, RPS17, RPS19, RPS2, RPS21, RPS24, RPS26, RPS27, RPS29, RPS3,
RPS3A, RPS7, RPS9, RPSA, RSRP1, RTN4, S100A10, S100A12, S100A8, S100A9, S100P, SACM1L, SARAF, SAT1, SCPEP1, SDCBP, SEC11A, SEC61B, SELENOF, SELENOT, SEPTIN7, SERINC1, SF3B1, SH3BGRL, SHOC2,
SKP1, SLA, SLC25A3, SLC35A1, SLC38A2, SMCHD1, SNCA, SNX10, SNX3, SON, SP3, SRGN, SRP9, SRSF2, SSR1, STAG2, STK26, SUZ12, TCEA1, TDP2, TLR1, TM2D3, TM9SF2, TMEM123, TMEM59,
TMSB4X, TNFAIP8, TNFSF10, TPT1, TRAJ17, TRAM1, TRAPPC8, TRIM22, TUT7, TXNIP, TXNL1, TYROBP, UBA3, UBB, UBE2D3, UBE4A, UGP2, USP15, USP3, VAMP7, VAPA, VNN2, VPS26A, VPS4B, WAC,
WIPF1, XIST, XPO1, YPEL5, YWHAQ, YWHAZ, ZC3H11A, ZFAND5, ZFC3H1, ZFP36L2, ZMPSTE24, ZNF217

Down-regulated or lower (213):
COX6B1, EEF2, EFHD2, S100A11, VPS35, CST3, ZFP36, RPS6KA1, ICAM3, FXYD5, EMP3, AFTPH, HLA-J, GSTM2, MEPCE, SLC4A1, JUND, RPL10A, CFL1, PRKCB, HSPA1A, MKNK2, MSN, FPR1, ACTN1,
IFITM1, RPLP2, TMBIM6, DIAPH1, SELPLG, DMTN, RPS25, PPP1R11, ITGB2, MMP9, NCF4, OS9, RPS4Y1, SPARC, ELMO1, RPS16, WAS, RAB1B, ACTG1, TALDO1, TSPO, C5AR1, LRP10, ENO1, TRIM21,
ASCC2, EEF1G, EVL, GYPC, UBA52, LCK, RAC2, PSME2, MYO1F, PSME1, ARHGDIB, COTL1, RPL22, BASP1, YBX1, GATAD2A, LDHB, ACTB, OPHN1, RPS12, SLC7A7, S100A4, RPS23, RPL37, FCER1G,
KARS1, VOPP1, TSPAN14, HBA1, SASH3, CHMP2A, IRF9, CCNI, RPS4X, NDUFA3, IFITM3, LTB, NFE2, HBB, NHERF1, STAT3, ESYT1, PFN1, NRGN, IFITM2, IFI30, SEC16A, FTL, PIK3CD, GABARAP,
ATP6V0C, SERPINA1, CUTA, KLF2, TRGC2, TUBA4A, JARID2, ADAR, LAPTM5, GMPR, CTBP1, PRR13, GNAS, FNBP1, EMC3, SEMA4D, FTH1P5, NCF1C, TAF10, HLA-DRB5, PRF1, HLA-DPB1, NDRG1, TMEM164, KAT6A,
RPS20, HBD, RPL38, LASP1, ASXL2, EIF3L, TNFRSF1B, TUBA1B, RPS28, FOXO3, RPS13, PADI2, CFD, FKBP1A, NUAK2, UQCRC1, RPL32, QARS, VCL, EPB42, MX2, UBE2L6, HK1, CDK5RAP3, ATP6AP1,
UCP2, RPL29, DPEP2, MPP1, RPL19, RAC1, TNIP1, UBE2V1, SH3BGRL3, PTPRO, LY86, CTSB, CXCR1, BAG1, FKSG49, LYL1, HSPA1B, SORL1, HLA-C, CCND3, CD74, IL10RA, CSK, NOP53, PABPC3,
ALAS2, PRDX6, IL2RG, FAM193B, GPX1, RAB8A, CHST15, MAP2K3, WDR82, CYAT1, WBP2, RHOG, RPL28, HLA-B, RACK1, LAMP1, CD99, HCK, RPS5, ATP5F1A, PTPN6, TUBA1C, NCF1, BLVRB, RNF44,
CDC25B, ALDOA, AP2S1, RNASET2, MARCHF2, NOTCH2NLA, ANXA11, PF4, ADGRE5, GPSM3, SLC25A6, BAG6, RUFY2
